Organism: Homo sapiens
Source: BioGRID ORCS
Library: TKO (Toronto Knockout) v1 (CRISPRn, knockout, Cas9)
Format: Pool, negative selection
Genes scored: 17630
Analysis: BAGEL
Hit criterion: Score.1 (Bayes Factor) > 1.57
Study: Hart T (2015), PMID 26627737

Hits (2073):
WDR43, YARS1, KPNB1, TSR1, EIF6, EEF2, NOP2, PRPF19, SF3B3, XPO1, GARS1, MED11, PCNA, FARSB, KIF11, CENPA, CCT7, SMC2, TTC27, EFTUD2, ATP6V1A, WRN, CCT2, BUB3, DHX15,
PRPF6, TXNL4A, RNPC3, IARS1, GART, POLR2E, CTPS1, VCP, ELL, WDR70, CIAO2B, DTYMK, CDC16, PSMC2, POLR2L, PLK1, NOL10, POLE2, NOL6, RPA1, DONSON, NFS1, PSMD14, SSU72, CCT3,
POLR1C, TUBGCP3, CCT4, POLR1A, IMP3, SNRNP25, RRM1, VARS1, DBR1, SMC4, INTS9, IMP4, ARCN1, UTP6, MDN1, IMPDH2, NUCLEOLIN, COPB2, U2AF2, ATP5F1B, POLR2A, DHX33, MASTL, RNGTT, PPWD1,
TEX10, AQR, SARS1, CCNA2, LRR1, GSPT1, RCL1, RAE1, ACTL6A, MRPL28, KAT8, ABCB7, MAU2, MAK16, UPF1, KIF23, XRN2, MCM3, IDH3A, TIMM44, UBA1, AFG3L2, POLR2C, DPAGT1, CENPM,
CEP192, COPB1, SNRNP70, OGT, TNPO3, ALG2, EIF2B1, CDC20, PSMA5, TARS2, RIC8A, BYSL, NARS1, CPSF2, PSMB6, RFC3, SPC24, POLR3A, EPRS1, DDX41, AFG2B, DDX23, EIF3A, FARSA, RUVBL2,
PSMB4, PSMD11, PPP1R15B, RUVBL1, ATP5F1D, RTF1, RPS5, OSGEP, ACO2, SNAPC2, DTL, SF1, PSMA1, EIF3D, POLA2, RBM25, ABCF1, DDX46, UTP4, DDB1, LAS1L, LUC7L3, NOP16, YARS2, ATP2A2,
PSMB7, NCAPG2, WDR1, SLC7A6OS, VHL, POLR3C, PSMB1, MIS18BP1, SYMPK, SACM1L, DLST, INCENP, NUP205, PNPT1, CDC5L, CSTF1, WDR46, WDR3, MARS1, COPA, LSM7, ILF2, DNA2, ARIH1, PWP2,
CWF19L2, TBCD, PHB2, MRPL4, UTP18, PRMT5, OPA1, RACK1, CDIN1, NOC4L, WDR74, MRPL57, FNTB, AFG2A, MCM5, SURF6, CCND1, SF3B5, PELO, LIAS, HEATR1, UPF2, CINP, DDX21, EXOSC8,
SLC30A9, CTDP1, RRS1, ECT2, PRPF3, TOP2A, TKT, PRPF4, CLP1, CTU2, TTF1, AASDHPPT, ISG20L2, FTSJ3, GTPBP4, TRNAU1AP, HJURP, TICRR, EIF3I, SRSF1, DNAJA3, SART3, COPS6, RABGGTB, ELP1,
CEBPZ, HCFC1, SUPT6H, GTF3C1, CHMP2A, DDX27, DDX55, CENPW, GNL3, RFC2, THOC2, RBBP6, ELAC2, QARS1, VPS25, ANAPC5, HSCB, UMPS, MMS22L, ELP6, MRPS30, PRPF38B, CIAO1, EIF3M, GFER,
SKIC8, PSMG1, HEATR3, OIP5, RAF1, EIF2B3, ZNHIT6, POLR1B, POLA1, MYC, TIMM50, CDK9, TOPBP1, CENATAC, CUL1, CSTF3, KNL1, BDP1, WDHD1, PSMC3, SMC1A, CENPI, GINS3, GNL2, PSMD13,
TUBGCP6, MFN2, RTF2, PRPF39, NCBP1, DIS3, TOP1, PSMG3, MRPS11, TARS1, CWC22, RCC1, IARS2, MRPL15, ISCU, DDX39B, CIAO3, YJU2, NUP214, TONSL, DDX24, PDCD7, GPKOW, PPAN, FBL,
NSL1, REV3L, SF3B1, AARS1, BUD23, DDOST, NLE1, RPL12, EIF5B, SRBD1, DHX37, WDR33, SRP54, MCM4, USP5, POLR3H, MTPAP, POLR2I, PAXBP1, MED20, AIRIM, TSR2, ATP6V0B, NUP155, GRWD1,
TTK, RPF1, SNAPC4, MEPCE, SRPRA, NAA10, PSMD3, LRPPRC, WARS1, PFAS, NDUFA13, ALDOA, HSPA14, MCM7, THOC1, PSMA7, SRSF7, TRAPPC11, NRF1, NDUFS2, ANAPC2, INTS6, MRPL43, PPP1R7, POLD2,
SEC61A1, CRKL, MRPS14, BUD31, EIF3G, NDUFB10, POLR3K, UTP14A, BIRC6, KANSL3, ERCC2, SYS1, RMP24, INTS7, RAD51C, NOL9, EXOC1, WDR83, SAE1, MRPL44, LSM4, SRFBP1, TERF2, TWNK, KAT5,
EXOSC2, UTP23, CSE1L, MCM3AP, COX10, TBL3, NAT10, NAPA, DNTTIP2, NVL, METAP2, DDX47, DDX54, CHD4, STN1, RARS2, TIMM17A, ILF3, CTU1, SRRT, POP5, PRMT1, WDR5, ANAPC4, LONP1,
GLE1, DDX52, CARS1, LIN9, MFAP1, PGD, NDUFAB1, NXF1, INTS11, EXOSC10, PMPCA, NUMA1, SAMM50, EIF2B2, SNUPN, GNL3L, POLD3, DOLK, GMPS, BORA, GADD45GIP1, EXOSC6, SUPV3L1, NKAP, CPSF4,
URB1, NIP7, TUFM, RPN1, PSMD1, GTF2B, WDR18, PMVK, ZBTB11, MVK, SNIP1, SMG1, MRPS34, NCAPH2, PFDN2, TUT1, NUP133, UTP15, HSD17B10, MTOR, FAM50A, OXA1L, SNRNP200, RANGAP1, MRPL45,
EIF3B, DDX56, NUP153, CAD, WDR55, GEMIN5, PNO1, MAD2L2, MRPL39, POP4, DNM2, CDC123, U2SURP, PPP1CA, TTI2, PDCD11, PAK1IP1, TFRC, CHERP, ACTR10, COPG1, TINF2, TRMT61A, SRP72, NAA20,
SF3A2, ERCC1, EXOSC7, NUP85, EIF4A3, NOL7, BRF2, RBBP8, NOP14, COX15, TSG101, POP1, MRPS24, DCAF1, SLU7, KARS1, DARS2, PRPF31, RPA2, DIMT1, RAD51, NAE1, EIF2S1, RPL18, AHCY,
RFC4, IBA57, DCTN2, LARS1, CFAP298, WDR75, NMT1, NSF, RPAP1, NGLY1, DARS1, MOCS3, CSNK2B, VARS2, RPUSD4, FIP1L1, AKIRIN2, CDCA5, BRIX1, ZNF830, SMG6, TUBGCP2, DMAP1, COPS3, AAMP,
YTHDC1, LAGE3, HDAC3, POLD1, PSMC5, NELFB, NDUFA11, GINS4, WEE1, ORC1, TRMT6, EIF4A1, NDUFAF1, CDC7, NDC80, PPIL2, MRPL18, ELP4, WDR25, NDOR1, ABT1, CTR9, GPS1, SON, NPLOC4,
UBA3, ELP5, ANKLE2, SPOUT1, POLR2B, TIMM13, MTREX, MRPS23, SCFD1, BUB1B, EIF2B4, SLC35B1, PI4KA, UTP3, MRPL37, MDM2, SNW1, HINFP, DPH5, ZNHIT2, HSPA9, METTL16, ATP5F1A, RCC1L, NGDN,
RMP64, CCNB1, DDX49, PDRG1, ICE1, CEP57, SNRNP35, AURKAIP1, GET1, PTCD3, NCKAP1, NCAPH, ZPR1, TUBGCP4, SBNO1, CTNNBL1, MARS2, MAT2A, UBR4, DHX35, ATIC, RFC1, PRPF8, CPSF3, UVRAG,
NUP107, TRAPPC3, COASY, RIOK1, BCS1L, DNAAF10, PDSS2, TP53RK, INTS5, PPP2R1A, MRPL46, PCF11, NAA25, IPO13, MRPS35, RPL8, AURKB, SMARCA5, SMC3, ECD, UTP20, SOD2, HARS2, TEFM, CDC45,
USP7, UBTF, GPN2, SSRP1, ATP5F1C, RRP1, TRMT112, SS18L2, TRMT5, PLK4, RBM28, LSG1, TRAIP, NOP58, MYBBP1A, EBNA1BP2, RAD50, SMG5, PDCD2, PSMB5, SHQ1, CHAF1B, DHODH, UTP25, DDX59,
KRI1, INTS8, PES1, RFC5, SDAD1, NUP88, IPO7, DAD1, THOC5, ROMO1, CENPE, MRTO4, NEDD1, BARD1, TEDC1, USPL1, BRD4, RBM48, NOP56, SRSF2, NCAPD3, MRPL21, NELFCD, SEC16A, CHEK1,
ARMC7, AARS2, DKC1, MPHOSPH10, NDUFAF3, RPAP2, SEH1L, PRC1, DHX38, TRNT1, RPS2, GPN3, DNAJC17, SLC25A3, POP7, PLRG1, RIOK2, CDC73, ESS2, SUCLG1, EXOSC3, TANGO6, PARN, DNLZ, SKA1,
GMPPB, CKAP5, POLR1E, ZFC3H1, WDR77, CDAN1, RPP38, NELFA, VIRMA, TPX2, SMC5, QRSL1, PPP1R8, HBS1L, DDX5, PAFAH1B1, GFM2, DDI2, MED14, NAPG, RAD51D, ATR, CSNK1A1, GTF2A1, RPL31,
GRPEL1, PRKRIP1, TRAPPC8, USP39, KNTC1, RNF113A, SPCS3, PSTK, STIL, METTL3, INO80B, TRIM28, WARS2, VMA22, NRDE2, ESF1, ALG1, INTS2, DNAJC11, EIF3H, TAF6L, HNRNPU, ORC6, BUD13, UBA2,
INTS3, MRPL20, PSMB3, GTF3C3, ATP6V1D, RPP21, WDR82, PDE12, POLR1G, LARS2, AP2S1, SMC6, GUK1, YJU2B, BRF1, CEP152, TTC1, SARS2, MRPL38, TRAPPC1, DNMT1, E4F1, EXOSC4, ATP6V0C, ALG14,
SNRPD3, ARGLU1, COX4I1, NOL8, NUP93, FH, CFDP1, SPDL1, CDC6, POLR2G, RANBP2, ELP2, MRPL16, MRPL13, PSMA2, EIF1AD, ATRIP, HMGCS1, TTI1, RNMT, PREB, ZC3H18, NUP98, CMPK1, YLPM1,
COQ2, RRP12, CNOT1, HUWE1, NKAPD1, FURIN, UFD1, PPM1D, GINS2, ZBTB35, CIP2A, DYNC1H1, CENPK, NSMCE4A, NDUFB7, CRCP, SNAPC3, EIF2B5, TBCC, TFAP4, RPS18, PNKP, RPF2, ANKRD49, RPS19BP1,
PFDN6, TYMS, PSMD4, CCT6A, GRSF1, PSMG4, PKMYT1, TAF1C, CDC37, NDUFA1, LSM11, PPP1R35, RBM14, SNRPB, TACC3, CPSF1, ATP6V1B2, DYNLRB1, MPV17L2, PPRC1, TIMM29, NOL12, RPIA, NOP9, RABGGTA,
TSEN54, SAP18, DHX9, LTV1, ZNF574, RPS11, BPTF, MDM4, DDX20, NCBP2, PELP1, PGK1, WNK1, TCP1, POLR1F, NDUFA6, CLNS1A, PGM3, PTCD1, CTNNB1, TPR, LIPT1, RPN2, TRPM7, SAFB,
HAUS5, PCYT1A, RACGAP1, SUPT5H, LTO1, YRDC, VPS13D, MLST8, ORC5, ELP3, SEPSECS, CDIPT, TSLIG3B, TRIM8, NDUFB8, TRRAP, SFPQ, MMS19, NPM3, TAF10, PPP1R10, CHMP4B, GTF3C5, PSMD6, NCAPD2,
MRPL17, COQ4, POLR2D, PUM3, NUP62, POLR3F, POLR3B, ALG11, RBM17, CPSF6, SF3B2, NUP160, BUB1, CDCA8, PTK2, MED17, THG1L, BCL2L1, HUS1, METTL17, THAP1, MRPS9, PRPF18, CMTR1, GTF3C4,
RPL13, DCAF7, PSMD8, MRPS27, SCO2, TLN1, TOMM70, RRP9, HECTD1, UQCRC1, MRPS12, TUBD1, DMAC2, DCPS, ITGB5, STX5, CNOT3, NUDT21, SUPT16H, SSBP4, ADSL, ABCE1, PKM, SPRTN, KCMF1,
SKA3, ACTR1A, APC, SDHB, PWP1, RBM19, COPS5, H1-4, KIF18A, RPAIN, NDUFB11, YKT6, MRPS22, RPS4X, ZMAT5, SHOC2, UBA6, MRPL1, BIRC5, CARS2, URM1, CDC23, RPL11, RPL3, RPP40,
ZNF407, POLR2H, UBE2M, ERCC3, DHPS, NSMCE3, HTATSF1, CDC40, NAA50, TUBG1, MRPL53, NUFIP1, POLG, U2AF1, MED9, NDUFS3, IPO9, POLR3D, BACC1, HAUS4, PSMD2, CCDC86, DHX16, PCID2, SOD1,
TAF1B, HAUS3, LENG1, MRGBP, BRD2, TCF7L2, SF3B4, DHX8, GMNN, TFAM, KDM8, MCMBP, CEPT1, TLCD1, SLC7A1, GATB, MRPL14, GFM1, HNRNPM, PSMG2, DSN1, MRPL27, METTL14, TIMM23, OGDH,
SNRNP27, DDX18, CENPP, SUGP1, ASH2L, SUGT1, ESPL1, RPL10, NDUFC2, NAA38, BTAF1, LIPT2, PDCL, METTL1, TUBE1, MRPL22, FOSL1, CDT1, PAF1, PTPN23, UQCRC2, PNN, MRPL41, C1QBP, ARID1A,
MRPS7, KDSR, NDUFA2, POLRMT, ATP6AP1, NUBP1, HCCS, MRPL9, ATP5PO, UROD, PSMC1, DNAJC9, MRPL47, EXOSC9, PSMA3, LIN52, CHAF1A, EIF4G1, ZC3H8, SART1, MED4, TTF2, YAE1, POLR1H, IMMT,
SNRNP48, VPS18, SDE2, TXNRD1, SLC39A7, CHTF18, NUDCD3, YEATS4, NR2C2AP, AP2M1, FDX2, TEN1, GGPS1, TBP, AMD1, EIF4E, MRPS6, XPNPEP3, TOP3A, YBEY, EXOSC5, NDUFV1, RPL7L1, ALG13, DDX1,
RPLP2, USP37, RPL27A, CEP55, TIMELESS, TIMM10, SRSF11, DRAP1, SKA2, COA7, SF3A3, THOC7, GPATCH1, BRD8, FSAF1, RPL19, XPO5, ISCA2, KTI12, MRPS18A, NDUFAF5, ZNF207, SCO1, KRR1, MCM6,
RPP14, NPAT, DNM1L, GEMIN2, PSMB2, HEMK2, GPX4, NUDC, DROSHA, USO1, WAPL, TUBGCP5, RNF20, SMU1, BAP1, EXOC4, SEC13, UBL5, ORC3, BRAF, RSRC2, CENPL, MTHFD1, DLD, NXT1,
HSPA5, PSMA4, PPP1R11, UBAP2L, ATAD5, ATP6V1H, PDPK1, CTCF, PHB1, ETF1, PSMD7, SLC4A7, TOMM40, SENP6, CENPN, KIF20B, PPIL4, TIMM22, C9orf78, IRGQ, ATP6V1C1, DDX51, ATP5PB, SLC25A26, ZNHIT3,
UQCRFS1, ACAD9, CCT5, DDX50, HAUS1, MED30, PAQR4, PPP2R2A, HABP2, RPL18A, TBCA, ATXN2L, KIN, SASS6, SCGB1C1, VPS29, MRPL51, COX6B1, YTHDF2, MCM2, BMS1, NOC3L, PGS1, KANSL1, CLTC,
EXOC2, RRM2, MED6, HMBS, DHDDS, NOPCHAP1, MRPL48, NIPBL, FKBPL, DAP3, SLIRP-OT1, TFB1M, PGBDF, KANSL2, DHX36, TMED2, RPS9, MALSU1, ELN, CRLS1, MIMS1, PRPF40A, MVD, SAP130, NELFE,
DR1, GTF3C2, COPZ1, PTPMT1, TAF6, NOA1, RPS13, SUPT4H1, VPS28, SLC25A10, CPAP, PRKAR1A, CCDC174, TRIAP1, CENPC, UQCRQ, MRPS5, BRAP, RFT1, TBCE, BCAS2, YEATS2, DDX19A, DGCR8, RNF40,
MNAT1, GTF2A2, TPT1, PSMC4, DHFR, CCNK, RPL7, NSA2, NFYA, ATP6AP2, MRPL40, COMT, HNRNPK, MRPL11, BLMH, WDR7, PNISR, NOP53, POLR3E, COX5B, PUF60, NDUFA10, EIF3L, GTF2E1, RSL1D1,
ZBTB17, WIF1, RNASEH2A, EIF2S3, PRMT2, RSAD1, PMPCB, SAMD4B, CRYBG2, RNF168, INTS10, CEP85, ATP6V1G1, KAT14, GTPBP3, IGBP1, SLC16A13, ILK, BCLAF1, ATP6V0D1, PARS2, MTFMT, GTF3C6, WDR4, EEF1A1,
CWF19L1, NCAPG, POLE, MTG1, SEC61G, ZZZ3, SLF2, MED18, DDX42, SRRM2, GET4, MRPL42, GNA13, STRN3, PALB2, RPL10A, TRUB2, VRK1, INTS4, ABHD11, NAF1, RBBP4, SMNDC1, USH1G, TUBB,
MED27, SRCAP, PABPN1, GTF2H4, GPN1, ATXN7L3, SF3A1, LPAR2, HYOU1, PIK3CA, COG8, RPS27, MAP3K2, PPP3R1, SFSWAP, UROS, VPS72, RPL9, SNRPF, PRMT7, MED26, FCF1, TAF2, CFAP20, TRAPPC5,
MRPL34, MIS18A, UNC119B, RNASEH2B, AHCTF1, RARS1, TRAPPC4, LSM5, SRPRB, STRIP1, XAB2, GALR3, GNB1L, CLASRP, ERCC6L, SDHD, NUP37, TAF1A, NDUFAF6, EIF1, COPS2, MRPL32, TRIP13, RPL36A, SPC25,
ZNF696, BRCA2, BICDL2, RPS15A, MAPK1, SCD, PPP1R2, EXOC3, GAR1, UBIAD1, EWSR1, FXN, EFL1, NFATC2IP, CENPH, COA5, NOM1, CDK1, PISD, SIN3A, SOX9, XRCC5, UTP11, CENPO, MRPS25,
MCM10, HAUS7, NOL11, TRA2B, RBBP5, SNRPA, GEMIN8, MED7, PRIM1, RNH1, SEC63, C2orf81, NDUFS7, LETM1, TCERG1, TGS1, PYURF, RRP7A, NSMCE1, MRM3, SETD1A, GLRX5, WBP11, PRP4K, GPI,
GPS2, NDUFB5, TELO2, TAF1, UXT, RPUSD3, SNRPD2, HNRNPF, ZCRB1, CREBBP, RAN, GCSH, LUC7L2, NSMCE2, ECSIT, APRT, TAF12, NARS2, MORC2, NOXO1, TMEM203, MTRES1, ZDHHC8, ZNF236, PPIE,
RAD9A, CHMP6, CLCC1, MCRS1, TMA16, HAPSTR1, SURF1, UBC, ZRANB1, USP36, CEP97, EIF3J, MTIF2, TADA2A, MAD2L1, CXXC1, MKRN2OS, DDX3X, RINT1, SDHA, PTBP1, RPL7A, NOB1, ZP3, SNX22,
MRPS15, PI3, NADK, SMARCB1, PDZD11, SSB, CBLL1, ZNF623, MRPL19, RHEB, USB1, VMA12, MRPL24, CCNH, TXNL4B, DPM1, CHORDC1, ZMAT2, MRPL58, POT1, BAZ1B, TULP1, FANCF, HOXC13, NDE1,
ZC3H13, COL9A3, TECR, CDK11A, PAPOLA, CARHSP1, LINC02875, MAX, ARL2, ARHGEF11, RAD1, TMEM258, DAXX, MRPS26, JUNB, FDXR, FAIM, NOP10, COQ6, SDHAF2, COX7C, GTF2H3, SUZ12, RUSC1, MRPS2,
CENPF, INO80, DCLRE1B, OSBP, GTPBP8, RPL4, NHP2, TPI1, PRELID3B, DCTN5, TSFM, ARPC4, COA3, NPPA, RPP30, ADSS2, MRPL35, SNAPC1, PCNT, ZFR, TAPT1, SLC25A28, PDE4DIP, WDR36, UFSP1,
ANAPC15, RBMX, TXN2, RAD21, PRCC, MBTD1, MTRFR, NRBP1, INSL6, ORC4, DXO, OR5D18, RBM39, LIN7C, UBE2Z, GBF1, CDK12, TIAL1, TRIO, RPS29, UCHL3, RPAP3, FNBP4, CARNMT1, NDUFA8,
BBIP1, HOXC4, PAIP2, IPPK, RBMX2, HNRNPL, MRPL12, SLC51B, ENO1, LAMTOR2, CTC1, TAF5, DPH1, RBM15, PRDX1, HMGA1, CAMLG, ORC2, MRPS18C, CIRSR, FBXL19, RPL38, ZNF283, ISY1, APRG1,
BCL7C, WDR24, EMC1, NUDT4, PCBP1, DLL4, RBM33, COL10A1, CEP135, PRKDC, MMD, CYP3A7, NSRP1, ZWILCH, RBM34, PET117, ACTR8, SEC61B, SPTSSA, CELA2B, DIDO1, ATP6V1E1, MSH4, ZFX, PIK3C3,
CPOX, RPL29, EED, SLC31A1, YY1, NUP43, CENPT, BLM, HESX1, EXOSC1, FASTKD2, MECR, DDX10, TAFAZZIN, SKIC3, XBP1, POLE3, SNF8, ALYREF, ITGAV, TOE1, LEMD2, MED12, DYNC1I2, PIM3,
MYG1, IFFO1, NPB, STRADA, PCYT2, CIBAR2, MCAT, LENG8, PLAC8, COP1, CENPQ, SNRPC, SEPTIN7, CWC25, EFCAB10, MRPL55, REXO2, GDI2, MEA1, GET3, HPS6, MB, RCBTB2, NDUFB6, NAA15,
CHPF, HOATZ, SLC3A2, RFWD3, ATL2, BET1, CC2D1B, XRCC3, LYRM4, PFDN4, TENT5D, RAB14, ZCCHC9, TSEN2, MRPL2, MBOAT7, TLDC2, ACOT1, ARHGEF19, CTRC, TAF13, HARS1, ZBTB9, NDUFB1, MED19,
URB2, ZNRF2, MRPS28, RRP36, REV1, NAA35, CYFIP1, HNRNPH1, PRRC2A, HMGCR, MRAP2, FAM32A, SNU13, EHD4, RNASE1, COQ5, LINC01561, ATP5MC2, SNRNP40, MRPS33, PRDM9, SPAG5, SLC22A31, CARD9, FEN1,
SPN, ELMOD3, ACSM2B, ZNF597, CCL5, BRCA1, SGO1, MOB4, DDT, BAHD1, ACD, METTL8, ANP32E, HCFC1R1, SRP19, SGF29, CRNKL1, TIMM8B, RPS16, C17orf67, XRCC6, TMED10, MYL12A, ZBED3, PAGR1,
SPRYD4, CIAPIN1, TMEM70, IPO5, RNF14, RABEP2, COX5A, NDUFV2, TTLL6, COLCA1, GTF2E2, TEAD3, LCE3A, MRPS18B, DEFB136, PRDM8, DNAJC2, DNAJC8, FABP4, TPSD1, FAM209B, RHPN1, ZNF490, PRCP, FAM24B,
IGFL1, LY96, CRIPT, BRMS1L, KIAA0586, GTPBP10, DENR, TNFRSF12A, GSK3A, PGGT1B, CORO7, KCTD14, BORCS6, UBXN6, KIF2C, SLC2A3, ELOB, GAPDH, TOR2A, AATF, POU2F1, NDUFAF4, KRT6A, DPY19L4, APH1B,
NDUFB4, NACC2, CPNE7, DNTTIP1, SAP30BP, TIMMDC1, CFAP97, DNAAF11, COPS8, H2AX, RNPS1, IFT70B, ORAI3, CCDC54, CNOT9, KATNB1, PPP2CA, SNAPIN, NSUN4, STT3A, CHD1, IQCC, BRICD5, XRCC2, H2AC12,
MICOS10, MRPL52, CYP51A1, DSCC1, GPX8, RPS8, MTFR1, CLLU1, MPHOSPH8, YBX3, CHCHD4, OBP2A, RYK, C8orf33, PSMC6, ZNF141, IKBKE, ADNP2, SETDB1, PLEKHM1, KIF22, CHMP3, DDTL, H1-2, LY6D,
CORO1A, C5orf22, GSTO1, HMCN2, IDH2, DYRK1A, NUP58, RBX1, ASNS, OGA, MCPH1, RANBP1, NAA30, ENOPH1, GLRX2, C1R, JMJD6, ACTR3, CLIC4, NAMPT, MIPEP, RPL15, SEPHS1, CAPZA2, MAST1,
MEIS3, MED31, CTDNEP1, OR7G3, ENSA, DRD5, TRAPPC13, GNG12, ING1, B3GNT2, DLGAP5, FBXO36, CUL2, LMTK3, RPL36, OR2S2, NUDT16L1, UQCR10, RPS6, MRPS10, TSLIG1, ZXDB, DCTN4, ZNF347, LARP7,
FABP12, MS4A5, TAF3, KMT5A, TUBB3, WRAP53, SLC4A1, SRP9, TAF7, ANHX, UBE2I, RPS12, PPAT, DIPK1A, SPA17, BLID, ANAPC10, RPS21, IER2, SCYL2, SPATA45, ZNF205, SMIM14, VTI1B, NIFK,
RTBDN, RBM42, CFHR4, HCN2, NFYB, OR6C68, COQ7, IL38, ZIM2, NEK2, DPEP3, HOXC6, C15orf40, SLC30A7, ABHD17A, PRDM7, NOC2L, ATP5ME, LSM12, CNOT2, HSD11B1L, RSU1, FBXO48, HROB, MED1,
DCTN6, COX18, OR7A5, LIN28A, RPLP0, RPL22L1, KIAA0319L, SNRPE, ZNF585B, NIPA1, CACUL1, RAB1A, NDUFS5, BET1L, NDUFS8, EPGN, SUDS3, OR6C76, PTP4A2, EXOC5, OR1S1, SMPD4, MTERF2, RAD51B, CLCNKB,
CCDC179, CIMAP1A, MAGOH, C16orf86, ZNF85, PABPC1, ATRX, DUS4L, NAIP, CDKL3, PRDM10, UGT2B17, VDAC1, SP1, PLAC9, ZBTB7A, CLK4, ARFRP1, TNFSF4, ZNF562, RPS20, FAM174C, DPY30, XPOT, CYP17A1,
ATP5MGL, GTF2H5, RPS6KA4, ZC3HC1, AQP11, PPP2R3C, AEN, THEM5, H2BC3, DNAJA1, SNRPG, CAND2, JMJD8, TOMM22, G6PD, MZF1, HAUS8, GNB2, EIF4H, BCL2A1, CCDC51, ERP29, LAIR2, OPN1LW, FXYD6,
PIGP, CNN2, NUP42, NUDT15, AIFM1, S100G, ELMOD2, NOSIP, TUBA1B, HES3, COG3, KLRC2, SYT8, GOLGA6L2, CHAD, SMURF2, RPP25, CKM, FAM89B, LINC01587, PPHLN1, ASCC3, MAPK14, CACTIN, GLI4,
VPREB1, FANCI, RRP15, ARMS2, NUBPL, MYO1E, SNRPB2, ZNF48, CEP170, HDAC1, ATN1, R3HDM2, HLCS, PRPF38A, CDCA3, WDR12, SRP68, PLSCR2, NDUFC1, PGLS, PPA1, ANKRD18B, 101362076

Screen: Cell-essential genes in HCT 116
Genes with a Bayes Factor (BF) above the threshold of 1.57 at an FDR of 5% (FDR < 0.05) were identified as fitness genes (hits) for this cell line in this CRISPR screen.
Cells: HCT 116 (Colorectal Cancer Cell Line)
Setup: Timecourse, 18 Days
Phenotype: cell proliferation
